Ferulic acid_AN3 CA
Homo sapiens, Harmonizome dataset Tahoe Therapeutics Tahoe 100M Perturbation Atlas

Ferulic acid perturbation in AN3 CA cell line (Tahoe Therapeutics)

Set type: drug perturbation
Association: gene-drug perturbation associations by differential expression of gene following drug perturbation
Measurement: gene expression by RNA-seq

Increased expression (100):
VEGFA, MEST, EEF2, HNRNPA1, FGFR2, PRELID2, MYH9, EEF1A1, MED13L, ZNF292, PABPC1, SET, TNIP1, RPL3, USP9X, ARHGAP12, NONO, RAD23B, NCOR2, EWSR1, DDIT4, FEM1C, DBN1, SF3B1, FLNA,
FN1, BHLHE40, TOP2B, CSNK1A1, ARHGAP21, SQSTM1, GSE1, PLEC, FLNB, PELI1, QKI, PRRC2A, PDIA6, XPO1, ARRDC3, RBPJ, H1-0, RREB1, DYNC1H1, COPA, HUWE1, LPP, PDGFC, UBQLN1, NUMA1,
GIGYF2, PTTG1IP, TNRC6A, SREBF2, CALR, PNN, CEP250, SND1, SUN1, ALDH1A2, ANKRD33B, NAMPT, SRRM2, MSN, ZEB1, PIK3R1, NUP58, SNRNP200, EP300, PRPF8, KDM6A, SNX13, GOLPH3, NFYA, PTPRF,
FUS, SKIL, ANXA6, SNRNP70, ID2, HNRNPL, RAD51B, P4HB, DSCAM, INSIG2, FBXL5, TM9SF3, SPAG9, EPB41L2, TPM3, UBR4, YBX1, PDS5B, PCBP2, CCNG2, GFPT1, MMAB, RAD21, BTBD3, HERC3

Decreased expression (100):
- VIM (vimentin)
- GAPDH (glyceraldehyde-3-phosphate dehydrogenase)
- RPS24 (ribosomal protein S24)
- MGP (matrix Gla protein)
- RPL35A (ribosomal protein L35a)
- MT2A (metallothionein 2A)
- PTMA (prothymosin alpha)
- HSP90AA1 (heat shock protein 90 alpha family class A member 1)
- TPT1 (tumor protein, translationally-controlled 1)
- RPL34 (ribosomal protein L34)
- PEG10 (paternally expressed 10)
- RPLP1 (ribosomal protein lateral stalk subunit P1)
- RPLP2 (ribosomal protein lateral stalk subunit P2)
- SCD (stearoyl-CoA desaturase)
- HMGA2 (high mobility group AT-hook 2)
- RPS6 (ribosomal protein S6)
- PDE4D (phosphodiesterase 4D)
- CADM2 (cell adhesion molecule 2)
- RPL12 (ribosomal protein L12)
- RPL19 (ribosomal protein L19)
- RPL31 (ribosomal protein L31)
- ACTG1 (actin gamma 1)
- IER3 (immediate early response 3)
- LDHA (lactate dehydrogenase A)
- RPS25 (ribosomal protein S25)
- TMSB10 (thymosin beta 10)
- ARL6IP1 (ARL6 interacting reticulophagy regulator 1)
- RPS8 (ribosomal protein S8)
- SOX4 (SRY-box transcription factor 4)
- RPL37 (ribosomal protein L37)
- HMGB1 (high mobility group box 1)
- RPL37A (ribosomal protein L37a)
- RPS16 (ribosomal protein S16)
- RPS23 (ribosomal protein S23)
- RPL26 (ribosomal protein L26)
- RPS14 (ribosomal protein S14)
- S100A9 (S100 calcium binding protein A9)
- RPS11 (ribosomal protein S11)
- KPNB1 (karyopherin subunit beta 1)
- TEAD1 (TEA domain transcription factor 1)
- CUX1 (cut like homeobox 1)
- HSP90B1 (heat shock protein 90 beta family member 1)
- RPLP0 (ribosomal protein lateral stalk subunit P0)
- HSPA5 (heat shock protein family A (Hsp70) member 5)
- NUCKS1 (nuclear casein kinase and cyclin dependent kinase substrate 1)
- RPS19 (ribosomal protein S19)
- RPL11 (ribosomal protein L11)
- CANX (calnexin)
- VDAC1 (voltage dependent anion channel 1)
- RPL32 (ribosomal protein L32)
- TBCA (tubulin folding cofactor A)
- RBM25 (RNA binding motif protein 25)
- RPL28 (ribosomal protein L28)
- ENO1 (enolase 1)
- RANBP17 (RAN binding protein 17)
- RPL7A (ribosomal protein L7a)
- KDM5B (lysine demethylase 5B)
- RPS27A (ribosomal protein S27a)
- TAX1BP1 (Tax1 binding protein 1)
- NAP1L1 (nucleosome assembly protein 1 like 1)
- HLA-B (major histocompatibility complex, class I, B)
- RPS29 (ribosomal protein S29)
- FOXC1 (forkhead box C1)
- FOXP1 (forkhead box P1)
- ZBTB20 (zinc finger and BTB domain containing 20)
- UQCRB (ubiquinol-cytochrome c reductase binding protein)
- TPM4 (tropomyosin 4)
- HMGA1 (high mobility group AT-hook 1)
- FBXO11 (F-box protein 11)
- TSHZ2 (teashirt zinc finger homeobox 2)
- JMJD1C (jumonji domain containing 1C)
- RPL36 (ribosomal protein L36)
- MSRB3 (methionine sulfoxide reductase B3)
- FGFR1 (fibroblast growth factor receptor 1)
- RPS5 (ribosomal protein S5)
- VCL (vinculin)
- FTL (ferritin light chain)
- CTNNA1 (catenin alpha 1)
- BRAF (B-Raf proto-oncogene, serine/threonine kinase)
- ZFAND3 (zinc finger AN1-type containing 3)
- SMARCC1 (SWI/SNF related BAF chromatin remodeling complex subunit C1)
- ANKRD12 (ankyrin repeat domain 12)
- ARIH1 (ariadne RBR E3 ubiquitin protein ligase 1)
- DEK (DEK proto-oncogene)
- RPS21 (ribosomal protein S21)
- BPTF (bromodomain PHD finger transcription factor)
- ARID4B (AT-rich interaction domain 4B)
- COX4I1 (cytochrome c oxidase subunit 4I1)
- MYO9A (myosin IXA)
- TIMP1 (TIMP metallopeptidase inhibitor 1)
- NBEA (neurobeachin)
- RPS13 (ribosomal protein S13)
- BMPR2 (bone morphogenetic protein receptor type 2)
- NPM1 (nucleophosmin 1)
- RPS15 (ribosomal protein S15)
- TUBA1B (tubulin alpha 1b)
- ATP1B3 (ATPase Na+/K+ transporting subunit beta 3)
- RPS4X (ribosomal protein S4 X-linked)
- CENPF (centromere protein F)
- CCNI (cyclin I)
